Set: CRCGN017_MCF10A.WT.HP_24H:P22
Species: Homo sapiens
Database: Harmonizome dataset Carcinogenome Chemical Perturbation Carcinogenicity Signatures
Description: benzo[k]fluoranthene 100.99 um perturbation at 24 h in MCF10A.WT.HP (Carcinogenome)
Set type: small molecule perturbation
Association: gene-small molecule perturbation associations by differential expression of gene following small molecule perturbation
Measurement: gene expression by L1000 assay

Increased expression (87):
IKBKE E2F2 TIPARP DCTN6 CEACAM5 CSNK1A1 HLA-DMB RAB11FIP1 LOC124906748 PUDP IL21 MAB21L4 FUBP3 LRRC31 UBAP1 GSE1 LOC122539214 CTSO ATP6V1B1 DAPK2 SLC9A8 FUT2 PCBP4 CNKSR3 ZNF587
KRT75 MTMR6 ZMYM2 PTEN OR7C2 CELSR2 BCKDHA ASPA PTBP2 CEBPD GJB1 PDE1A CD40LG RSPH10B2 HAL UBE2G1 LOC127933115 CCDC7 NR4A2 SLC30A1 TMEM14B TVP23B MED24 LDHC LXN
CHUK CALML4 F2R B3GAT1 PI3 CXXC4 PAM16 MREG CDHR1 NME3 TMPRSS5 RNF39 NKAIN1 EREG ZBTB35 GSTA3 MKS1 PLPPR1 GRB14 IPO13 TRAPPC10 URM1 ZBTB20 PELI1 SEC22A
FRMD4A PBLD PARG MUC1 SHANK2 ERLIN2 CYTIP SLC16A6 KRT1 MTHFD2L SHBG USP6

Decreased expression (77):
DNM1L, BAG3, YARS2, G3BP1, ACAA1, CAPRIN2, MED21, COPS7A, INTS13, THAP11, RFC2, IPO8, RESF1, MLF2, RNF34, UQCR10, DDX11, ERGIC2, RPS5, NOP2, TSR2, ASCC2, DDX47, SINHCAF, BMAL2,
PPM1G, ATP6V1E1, SNX7, NCAPD2, PLOD1, CEP83, TOMM34, WRAP73, RPAP3, PLTP, PISD, PACSIN2, PJA1, BASP1, PPP1R3C, CGB8, TULP3, ZNF384, AMDHD2, UXS1, NUP43, CCDC91, PGM3, GPHRA, DDOST,
EFNA3, RIOK2, NARS1, TGFBR3, PKP2, SAE1, BAHCC1, ZNF84, UCHL1, PDCD5, GORASP1, TWSG1, DCP2, LPCAT3, AKIP1, RFXAP, SNX2, SRFBP1, TNFRSF1A, SYNGR3, ADGRA3, M6PR, WDR19, LTA4H, STK38L,
PCID2, CMAS
